ALDH1A2
Homo sapiens, Enrichr library LINCS L1000 CRISPR KO Consensus Sigs

Set type: genes differentially expressed after knockdown, knockout, mutation or overexpression of the named gene
Resource: https://maayanlab.cloud/sigcom-lincs/#/Download

Up-regulated or higher (247):
A2M, ABHD17A, ACKR3, ACTN4, ADAMDEC1, ADARB1, ADGRF5, ADIPOQ, ADRA2A, AMIGO2, AMOTL2, ANGPTL2, ANKRD10, AQP3, ARAP3, ASPN, AXL, BCAM, BCAP31, BEX3, BMP2, BST2, C1QA, C1QB, C1R,
C1S, CA2, CACNA2D2, CALR, CAPN15, CAPRIN2, CAV1, CAVIN3, CCL19, CCN1, CCNL2, CD320, CD36, CD40, CDH5, CDK11A, CEBPA, CERS4, CILP, COL3A1, COL4A5, COL4A6, COPS7A, CPB1, CPE,
CRCT1, CREB1, CSF2RB, CTSK, CXCL10, CXCL11, CXCL13, CXCL14, CXCL9, CYB5A, DAZAP1, DDX17, DENND5A, DIPK1A, DLC1, DNAJA3, DUSP5, DUSP7, EFNB2, EGLN3, EHD2, ELK3, ENPEP, EXT1, FABP4,
FAM13A, FBLN1, FBLN2, FBN2, FGFR1, FHL1, FILIP1L, FLT1, FOXF1, FOXF2, FRY, FSTL1, FXYD6, GBP1, GJA1, GLS, GNA11, GNAS, GNG10, GNG11, GSAP, GSTA1, GTSE1, HLA-DPA1, HMGCS2,
HOPX, HPGD, HSD17B2, ID1, IDO1, IFI27, IGF1, IKBKG, IL18, IL32, IMPA2, JCHAIN, KANK1, KRT17, KRT18, LAMA5, LAMC1, LIMA1, LOXL1, LOXL2, LRRC17, LUC7L3, MAP3K7CL, MBOAT7, MEOX1,
MET, MEX3D, MFAP4, MGRN1, MN1, MT1E, MTA1, MTCL1, MXRA7, NAV2, NEMP1, NNMT, NOP2, NOTCH2NLA, NSD2, NUAK1, OSBPL10, P2RY14, P3H2, PAFAH1B1, PAPOLA, PCDH17, PCGF3, PCK1, PCMTD2,
PCSK6, PDGFC, PDGFD, PDLIM7, PDZD2, PEG10, PFAS, PFN1, PGF, PHACTR2, PLA2G2A, PLAC8, PLAGL1, PLCB3, PLD3, PLEKHA5, PLEKHM1, PLIN1, PLS3, PLVAP, PLXNA2, PLXNC1, PMM2, PMP22, PRDX2,
PRDX4, PROCR, RARRES2, RGS13, RGS16, RGS5, RIN2, RNASE1, RNPS1, RTN2, RXRA, SCGB1D2, SDC1, SDC4, SDCBP, SEMA6A, SERPING1, SH3BGRL, SLC16A1, SLC20A1, SLC29A1, SLC38A1, SLC39A14, SLC6A3, SLC6A8,
SLC7A5, SLCO4A1, SLIT2, SMPDL3A, SNX7, SOWAHC, SPARCL1, SPINK1, SPRED2, SPRY4, STXBP2, SUB1, TACC3, TAGLN, TARDBP, TENT4A, TES, TFPI, TGFB1, THBS4, THOC6, TIMM13, TIMM17B, TIMP3, TMEM165,
TMEM176B, TMEM204, TMEM45A, TNFRSF1A, TNFRSF25, TNNI2, TNS3, TPSAB1, TPSB2, TRIO, TSPAN12, TTN, TXLNA, UGT2A3, UGT2B17, UQCR11, VCAM1, VWF, ZBTB20, ZEB1, ZMIZ1, ZWINT

Down-regulated or lower (243):
EYA2, TPD52L1, FA2H, TREM1, PRKCA, INHBA, MLF1, PLIN3, PDP1, DDAH2, ADO, CLDN10, DIRAS3, BID, CDH1, LTF, DHRS3, ABHD11, PSAT1, MAL, SORD, CYBA, PLCB1, PENK, ZNF331,
ZIC1, VCAN, GABRP, METRN, NEU1, CLDN8, CRISP3, SOX10, HSPD1, ITGB3, CXCL3, MX1, WFDC2, KLK10, FGF1, TACSTD2, HERPUD1, CLEC11A, BPGM, CRYAB, MUC16, ANXA1, LCN2, DEPTOR, FCN1,
SERPINB2, MSMB, RCAN1, PRKCB, PCP4, PEG3, TARBP1, AKAP12, COCH, NDRG1, TESC, GRB14, KYNU, SLC5A6, DNTT, SYT1, NMD3, ZMAT3, RAMP1, COBL, NELL2, KRT81, KLK6, S100A9, MYO5A,
WWOX, ERMP1, CXCL5, RAB40B, DEFB1, FXR1, TFDP2, NFYA, ETFB, PMP2, KRT15, IFT20, PROM1, CXADR, CLDN7, RGS10, FOXC1, CRYM, SERPINA3, ADD3, CSTA, CSGALNACT1, MAP1A, CA12, AP1S1,
ABCG2, TCN1, GREB1, SERPINA5, NME5, S100B, IGFBP2, SELL, AZIN1, B3GNT2, PTX3, RAB25, EPCAM, AGTPBP1, TP53I3, CALB1, RNF144A, PDZK1IP1, LZTS3, MGP, TSPYL5, STMN4, UFC1, CAMK2N1, STEAP1,
STIMATE, QPCT, TMOD1, PTGES, STC1, MED6, IPO13, F5, SLC1A1, ARPP19, PLP1, TMPRSS4, MUC5B, NTS, SLPI, RARRES1, UCHL1, CHI3L2, EEF1A2, SNCA, GLUL, SERINC5, ACOT13, PEBP1, TNFAIP3,
DIP2C, MRS2, GALNT12, HS2ST1, TSPAN1, MYRF, GPM6A, RELN, PECR, VLDLR, PTBP3, FAM171A1, TUBB2A, CNOT4, TFF1, CXCL8, GLDC, PHLDA2, CLMN, MUC4, SLC4A1, ESRP1, PNMA8A, CYP1B1, FAR2,
PRAME, YPEL5, SNAP25, CCDC6, STAT3, MDK, KLK11, ASRGL1, SPA17, TTF1, S100A7, GNG4, MFAP3L, SAV1, IDH2, ALDH5A1, S100A12, NUDT9, PCDH9, SRC, DKK1, NEBL, MAP2K6, GPM6B, CHPT1,
TSPAN31, ALDH3B1, CLDN3, PLAUR, CHGB, NT5E, IQCK, HOXC6, SERPINB9, ELF3, CARMIL1, BST1, CCL20, KRT19, BPHL, SORBS2, NME4, NKX3-1, DAXX, SSBP2, DHRS9, NRCAM, ANXA11, CYB5B, SEMA3B,
RAB31, S100A8, S100P, SH3YL1, DNAJC6, NID2, CEMIP, ERAP2, MYB, NQO1, NUDT4, KLF6, NUDT11, UQCRH, CHL1, PDE9A, FOLR1, ALDH1A3
